Set: Genes Changed In OPCs Of R6/2 Vs WT PMID32681824
Species: Mus musculus
Database: Enrichr library HDSigDB Mouse 2021
Study: PMID:32681824
Set type: gene signatures collected for Huntington's disease research
Resource: https://www.hdinhd.org/

Genes (111):
- Abhd2 (abhydrolase domain containing 2)
- Abtb2 (ankyrin repeat and BTB domain containing 2)
- Adgrb3 (adhesion G protein-coupled receptor B3)
- Akap6 (A kinase anchor protein 6)
- Akt3 (Akt serine/threonine kinase 3)
- Ank3 (ankyrin 3, epithelial)
- Ankrd11 (ankyrin repeat domain 11)
- Anks1b (ankyrin repeat and sterile alpha motif domain containing 1B)
- Apoe (apolipoprotein E)
- Arhgap31 (Rho GTPase activating protein 31)
- Arsb (arylsulfatase B)
- Asic2 (acid-sensing ion channel 2)
- Astn1 (astrotactin 1)
- Atp1b1 (ATPase, Na+/K+ transporting, beta 1 polypeptide)
- Atp2b1 (ATPase, Ca++ transporting, plasma membrane 1)
- Bach2 (BTB and CNC homology, basic leucine zipper transcription factor 2)
- Bcas1 (brain enriched myelin associated protein 1)
- Cacna2d3 (calcium channel, voltage-dependent, alpha2/delta subunit 3)
- Cadm2 (cell adhesion molecule 2)
- Cd81 (CD81 antigen)
- Cd9 (CD9 antigen)
- Cdh18 (cadherin 18)
- Cdh20 (cadherin 20)
- Chst9 (carbohydrate sulfotransferase 9)
- Ckb (creatine kinase, brain)
- Cntn6 (contactin 6)
- Cntnap2 (contactin associated protein-like 2)
- Crlf3 (cytokine receptor-like factor 3)
- Csmd1 (CUB and Sushi multiple domains 1)
- Cspg5 (chondroitin sulfate proteoglycan 5)
- Cst3 (cystatin C)
- Ctnna2 (catenin alpha 2)
- Dcc (DCC netrin 1 receptor)
- Dlg2 (discs large MAGUK scaffold protein 2)
- Dmd (dystrophin, muscular dystrophy)
- Dnm3 (dynamin 3)
- Dock10 (dedicator of cytokinesis 10)
- Dpp6 (dipeptidylpeptidase 6)
- Dscam (DS cell adhesion molecule)
- Dscaml1 (DS cell adhesion molecule like 1)
- Ednrb (endothelin receptor type B)
- Elmo1 (engulfment and cell motility 1)
- Emid1 (EMI domain containing 1)
- Epn2 (epsin 2)
- Erbb4 (erb-b2 receptor tyrosine kinase 4)
- Frmpd4 (FERM and PDZ domain containing 4)
- Fry (FRY microtubule binding protein)
- Gpc5 (glypican 5)
- Gpm6b (glycoprotein m6b)
- Gpr37l1 (G protein-coupled receptor 37-like 1)
- Gria1 (glutamate receptor, ionotropic, AMPA1 (alpha 1))
- Grm7 (glutamate receptor, metabotropic 7)
- Hip1 (huntingtin interacting protein 1)
- Hspa8 (heat shock protein family A (Hsp70) member 8)
- Il1rapl1 (interleukin 1 receptor accessory protein-like 1)
- Kcnd2 (potassium voltage-gated channel, Shal-related family, member 2)
- Kcnq3 (potassium voltage-gated channel, subfamily Q, member 3)
- Kcnq5 (potassium voltage-gated channel, subfamily Q, member 5)
- Khdrbs2 (KH domain containing, RNA binding, signal transduction associated 2)
- Kif13a (kinesin family member 13A)
- Klf12 (Kruppel-like transcription factor 12)
- Lhfpl3 (lipoma HMGIC fusion partner-like 3)
- Lrp1b (low density lipoprotein-related protein 1B)
- Lrrc4c (leucine rich repeat containing 4C)
- Lrrtm4 (leucine rich repeat transmembrane neuronal 4)
- Lsamp (limbic system-associated membrane protein)
- Magi2 (membrane associated guanylate kinase, WW and PDZ domain containing 2)
- Mid1 (midline 1)
- Myt1 (myelin transcription factor 1)
- Nkain2 (Na+/K+ transporting ATPase interacting 2)
- Nlgn1 (neuroligin 1)
- Npas3 (neuronal PAS domain protein 3)
- Nrg1 (neuregulin 1)
- Nrxn2 (neurexin II)
- Ntm (neurotrimin)
- Nxph1 (neurexophilin 1)
- Opcml (opioid binding protein/cell adhesion molecule-like)
- Pcdh15 (protocadherin 15)
- Pcdh7 (protocadherin 7)
- Pcdh9 (protocadherin 9)
- Pcp4 (Purkinje cell protein 4)
- Pde10a (phosphodiesterase 10A)
- Pdgfra (platelet derived growth factor receptor, alpha polypeptide)
- Penk (preproenkephalin)
- Pid1 (phosphotyrosine interaction domain containing 1)
- Plcb1 (phospholipase C, beta 1)
- Plppr1 (phospholipid phosphatase related 1)
- Ppib (peptidylprolyl isomerase B)
- Ppp2r2b (protein phosphatase 2, regulatory subunit B, beta)
- Ppp3ca (protein phosphatase 3, catalytic subunit, alpha isoform)
- Prkca (protein kinase C, alpha)
- Prkd1 (protein kinase D1)
- Ptn (pleiotrophin)
- Ptprz1 (protein tyrosine phosphatase receptor type Z, polypeptide 1)
- Rgs9 (regulator of G-protein signaling 9)
- Robo1 (roundabout guidance receptor 1)
- Rtn1 (reticulon 1)
- Samd12 (sterile alpha motif domain containing 12)
- Sema5a (sema domain, seven thrombospondin repeats (type 1 and type 1-like), transmembrane domain (TM) and short cytoplasmic domain, (semaphorin) 5A)
- Serpine2 (serine (or cysteine) peptidase inhibitor, clade E, member 2)
- Sgcd (sarcoglycan, delta (dystrophin-associated glycoprotein))
- Sgcz (sarcoglycan zeta)
- Spag5 (sperm associated antigen 5)
- Srgap3 (SLIT-ROBO Rho GTPase activating protein 3)
- Tenm2 (teneurin transmembrane protein 2)
- Thsd7a (thrombospondin, type I, domain containing 7A)
- Tmem108 (transmembrane protein 108)
- Ttr (transthyretin)
- Unc5c (unc-5 netrin receptor C)
- Vcan (versican)
- Zbtb20 (zinc finger and BTB domain containing 20)
